Organism: Homo sapiens
Source: Enrichr library L1000 Kinase and GPCR Perturbations
Set type: genes differentially expressed after knockdown, knockout, mutation or overexpression of the named gene
Resource: https://clue.io/

Up-regulated or higher (300):
GH1, PMFBP1, SMOX, OR7A17, ADAMTS6, FAHD2A, ADAM30, METTL5, SLC16A10, SERTAD2, ALDH3B2, ANGPTL7, BMP8A, PMS2P4, METTL1, PPIAL4A, ZNF780B, PDGFRB, HMGN4, DDX42, GUCA1B, PSD4, TLR6, WRNIP1, NPVF,
TPSD1, NPAP1, NPBWR2, ADCY3, NDUFAF7, LYPLA2P1, HEY2, NHERF4, MED13L, RSRP1, FASTKD2, SNRPE, SCAF4, ZNF154, B9D1, LAMC2, GSTCD, CDSN, LARP7, SLC22A13, SYNJ2BP, PLEKHA4, SLC2A10, S1PR2, MBNL2,
MTNR1B, ETV3, TRPC3, OR10H3, IFNA6, CD244, FOLH1, TAS2R4, PLCB2, HPGD, MRPL17, EXOC6B, NEU3, CTAGE11P, COL6A1, DISC1, KIRREL1, ZNF391, LINC00342, EIF4G1, AP1AR, DCHS2, GAPDHS, AHCYL1, EPCIP,
TMA16, SCGB1D1, LOC100287483, SOS2, RHEB, PIK3C2A, STAMBPL1, R3HCC1L, SEMA6C, ALG13, ARB2A, CLCA4, TBX19, APAF1, ZNF324B, FAM168B, MIA3, ZNF529, FOLH1B, GABRA6, PPFIBP2, NIPAL2, SGK2, HSD17B8, ZDHHC17,
ADAM8, CCL22, SCAPER, CHAT, HDGFL3, USP46, DLGAP4, CHAD, LRRC47, NPPA, CD164, GAST, CHRNA2, NAXD, RPS28, ANXA2P1, SPTBN5, CAND1, PIWIL2, WDR59, PPAN, FOSL2, MYCT1, FRAT2, ZFHX2,
GARNL3, KIR2DL2, BCAT2, TMPRSS4, SOX5, AGFG2, CACNA1F, MIR600HG, CDADC1, KCNK15, AKAP3, TRAP1, DLGAP1, CRYZ, LOC440792, LOC100128640, DDX51, AKAP13, TAT, ATP2B3, PKNOX1, FARS2, FRYL, CYSLTR2, FCER2,
RETN, UBA52, SULT1B1, TSPAN8, ITPKC, LY6G6E, NKX2-5, ZNF236, RPS3A, CSNK1G1, MACIR, PANK4, MLNR, TNXB, DOP1A, GRK4, PRPF38B, PDIA4, THRAP3, LOC100131298, HIF3A, PDE3A, PDK2, FXYD1, PAPOLG,
KPLCE, PCDHB12, HCRTR2, PRKG1, CYLD, ACAP1, NOX3, SNAPC5, MYO7B, SNAI1, LCMT2, OR2C1, SIRT3, KMT2D, ZNHIT1, LOC100506571, CTNNA1, TP53AIP1, NOP16, HERC1, CDON, ADAM19, ATXN7L1, KRTAP2-4, POU2F3,
ESPN, LAMA4, TYW2, ZDHHC18, MED18, AVPR2, POSTN, ZBTB7A, GUF1, KSR1, KCNIP2, PDX1, CBX4, FCGR3B, TRPM1, EPN3, NENF, JCAD, CALM1, DYM, CXCR3, MCHR1, CHD9, N4BP2L2-IT2, ELK4,
SOX15, MUC3A, PPP4R4, FANCL, RAPGEF4, NXF2, DGKQ, MAGEB4, DOK2, PHF14, OXCT2, LOC100131510, MGAT5, AVPR1A, SH3BP2, ETV1, ATF6, ZNF287, PRKCH, SLC6A11, MPHOSPH6, CLDN14, ADAM12, PIP5K1A, KCTD20,
ANGPT2, MUC7, ARHGEF16, HSPA9, HECTD4, CASP3, KRTAP1-3, PTPN21, SZRD1, FOXC2, TPSG1, ZNF835, OVGP1, MSH6, KCNJ12, ARHGEF38, STRADA, QPCTL, USP34, C1orf54, IER3IP1, ABHD6, FBXL4, FRMD4B, ENY2,
RNASEL, PTTG2, NDUFV2, FRMD1, CST5, PHACTR2, TRMT5, USP7, EIF2AK3, LYZL6, ZNF81, AHSA1, ODAD2, SLC39A1, PLCB1, UCP1, CASP2, TRMT11, STX4, RFC1, MYO3A, TTLL5, NBR2, PIK3CB, CCDC82

Down-regulated or lower (300):
ABCB7 ACTR10 ACVR1B ADAM2 ADAMTS8 ADCY10 AGRN AGTPBP1 AKAP4 ALDOAP2 ALG3 AMIGO2 AMPD3 AMZ2 APEH ARHGEF9 ARSJ ASIC4 ASMT ATP6AP2 ATXN3L AVEN BCAN BHMT BLOC1S1
BNIP2 BTBD7 BTD BTN2A3P CACNA1S CACNG1 CACNG4 CAMTA1 CBLN1 CCDC144A CCDC186 CCRL2 CDC25C CDH8 CDK2AP1 CEP97 CHRNA3 CLSTN1 CNDP2 COL18A1 CPLX2 CPSF1 CRX CRYBB2P1 CTAGE1
CTNND2 CYB5B CYLC1 CYP2B6 CYP2E1 CYP3A43 CYP4F11 DAAM2 DCAF11 DCAF15 DDX4 DHTKD1 DLG1 DMC1 DMRT1 DNAAF1 DNAJB12 DNAJC6 DOC2B DOCK5 DPP8 DRD3 DUSP13B EDN1 EHBP1L1
EHD3 EPHB3 ERC2-IT1 EXOSC1 F2 FABP2 FAM13A FAM186A FASTKD4 FAT1 FBXL5 FBXL8 FBXO28 FBXW4 FCN2 FDX1 FKBP9 FRAS1 FXN GABRA3 GABRG2 GADD45A GCGR GDF11 GIGYF2
GINS3 GP6 GPR107 GPR65 GRIP1 GRM7 GRTP1 GSN-AS1 GUSB H4C6 HCFC1R1 HERC3 HNRNPA2B1 HPCAL1 HRH4 HSF2BP HTR1E ICAM1 IFNB1 IFRD1 IGF1R IGHV5-78 IMPG1 INTS11 IRS2
ITFG1 ITSN1 JAK3 JPT2 KANK1 KCND3 KCNJ15 KIF23 KLHL21 KRT3 KRT83 KRT84 LAPTM5 LBH LCAT LIMD2 LOC100294145 LOC100506935 LOC282997 LONP1 LRFN4 LRRC14 MAGEC3 MAN1B1 MAP4K1
MAP7 MBOAT7 METTL25B MGLL MINPP1 MITF MKKS MRS2 MSH4 MSX2 MYG1 MYL2 NAA16 NAA35 NANS NCAPH NCLN NEFL NGB NIN NOL4 NOL6 NR2F1 NRAP NSUN7
NUCLEOLIN NUDCD3 NUDT7 NUFIP1 NUP85 OCA2 OLFML2A ONECUT1 OPRL1 OR10C1 OXT P2RX3 PCBP2 PDE6H PDS5B PES1 PHB2 PHC1 PHF1 PHF24 PIGK PIP4K2C PIP5K1B PLLP PLOD3
POFUT2 POU4F2 POU6F1 PPP1R17 PPP1R3A PRKN PRMT8 PRO2012 PRPH2 PSMD12 PSMD2 PYGB PZP RAB11FIP3 RABIF RAD17 RAN RANGAP1 RASAL2 RCAN3 RFTN1 RNPEPL1 RPL35A RPP38 RRAGA
SALL1 SCN7A SDHC SEC24C SERPINB10 SETD4 SGCA SHANK2 SIM1 SIRT1 SIRT7 SLC35A2 SLC35F6 SLC43A1 SLC4A1AP SLC7A10 SMARCA4 SMG5 SPACA1 SPATA31C2 SPO11 SPTA1 SPTAN1 SRD5A1 SRSF4
SSTR5 ST3GAL6 STUB1 SUPT4H1 SUV39H2 SV2B SYNE3 SYNM TADA3 TCF25 TCP11L1 TES TFAP2C TFIP11 TGFB1 THAP11 THEM6 TIGAR TIMP1 TKT TLE6 TMEM14B TMEM212 TMEM238L TMEM39B
TMPRSS2 TPRA1 TRIM26 TRO TRPC7 TSBP1 TSN TSPAN2 TYW1 UCHL5 USP49 VENTXP1 VEZT WDHD1 WRAP53 WWC1 YWHAQ ZBTB18 ZNF132 ZNF358 ZNF362 ZNF492 ZNF551 ZSCAN16 ZSWIM8

Set: SIK3 knockdown 96h HA1E
